Organism: Homo sapiens
Source: Harmonizome dataset LINCS L1000 CMAP Signatures of Differentially Expressed Genes for Small Molecules
Set type: small molecule perturbation
Association: gene-small molecule associations by differential expression of gene following small molecule perturbation
Measurement: gene expression by L1000 assay

Increased expression (106):
1060P11.3, ADA2, ANXA1, APBB2, ARNT2, ATF3, BAG3, BCAT1, C5AR1, CA2, CADM1, CAV1, CCT2, CD14, CD53, CD93, CEBPB, CHORDC1, CLEC2B, CLEC5A, CNN3, COL15A1, COL6A1, COL6A2, CPE,
CRABP2, CTSZ, DDIT4, DENND1B, DNAJB1, DUSP6, EGR1, ELANE, ENPEP, ENTPD1, FCER1G, FCGR2A, FGL2, FKBP4, GAL, HES1, HILPDA, HLA-DQA1, HMOX1, HSP90AA1, HSP90AB1, HSPA1A, HSPA2, HSPA6, HSPA8,
HSPD1, HSPH1, ID2, IER5, IGFBP5, IGHM, IGKC, IL32, INHBA, INHBB, IVNS1ABP, JAG1, JCHAIN, KCTD12, KLK5, KRT23, LAPTM5, LOC100505650, LPAR6, LYZ, MCL1, MMP10, MMP9, MNDA, MUC16,
MYO1B, NCF2, NEFL, NETO2, PDZD2, PELI1, PLBD1, PLVAP, PMAIP1, RAPGEF5, RGCC, RGS2, RUBCNL, S100A8, SCG5, SCGB2A1, SERPINA1, SIRPA, SNAI2, SNX10, SPON1, SPRY1, STC1, STIP1, THBD,
TPD52, TREM2, TYROBP, VTCN1, XIST, ZNF395

Decreased expression (62):
- ABCF3 (ATP binding cassette subfamily F member 3)
- ACSF2 (acyl-CoA synthetase family member 2)
- ADD3 (adducin 3)
- ASH2L (ASH2 like, histone lysine methyltransferase complex subunit)
- ATP8A1 (ATPase phospholipid transporting 8A1)
- BIN1 (bridging integrator 1)
- CCNF (cyclin F)
- CD59 (CD59 molecule (CD59 blood group))
- CDC25B (cell division cycle 25B)
- CDH2 (cadherin 2)
- CDKN1C (cyclin dependent kinase inhibitor 1C)
- CHCHD7 (coiled-coil-helix-coiled-coil-helix domain containing 7)
- CHMP6 (charged multivesicular body protein 6)
- CIRBP (cold inducible RNA binding protein)
- CRIP1 (cysteine rich protein 1)
- CYFIP2 (cytoplasmic FMR1 interacting protein 2)
- CYTH1 (cytohesin 1)
- DAPK1 (death associated protein kinase 1)
- DDB2 (damage specific DNA binding protein 2)
- DDX3Y (DEAD-box helicase 3 Y-linked)
- DMAC2L (distal membrane arm assembly component 2 like)
- DPYSL2 (dihydropyrimidinase like 2)
- EIF1AY (eukaryotic translation initiation factor 1A Y-linked)
- FAM117A (family with sequence similarity 117 member A)
- FBLN1 (fibulin 1)
- FLNB (filamin B)
- FZD7 (frizzled class receptor 7)
- GMDS (GDP-mannose 4,6-dehydratase)
- HOXA5 (homeobox A5)
- KDM5D (lysine demethylase 5D)
- LRBA (LPS responsive beige-like anchor protein)
- LTBP1 (latent transforming growth factor beta binding protein 1)
- MAGED1 (MAGE family member D1)
- MIR22HG (MIR22 host gene)
- MSRB2 (methionine sulfoxide reductase B2)
- NAV2 (neuron navigator 2)
- NFKBIA (NFKB inhibitor alpha)
- NISCH (nischarin)
- NNMT (nicotinamide N-methyltransferase)
- NOTCH2NLA (notch 2 N-terminal like A)
- NPC2 (NPC intracellular cholesterol transporter 2)
- NPY (neuropeptide Y)
- NQO1 (NAD(P)H quinone dehydrogenase 1)
- PFKP (phosphofructokinase, platelet)
- PHYH (phytanoyl-CoA 2-hydroxylase)
- PLIN3 (perilipin 3)
- POLR2L (RNA polymerase II, I and III subunit L)
- RAD9A (RAD9 checkpoint clamp component A)
- RPL36 (ribosomal protein L36)
- RPS4Y1 (ribosomal protein S4 Y-linked 1)
- RRP8 (ribosomal RNA processing 8)
- SERPINE2 (serpin family E member 2)
- SLC1A1 (solute carrier family 1 member 1)
- SLC27A2 (solute carrier family 27 member 2)
- SMAD3 (SMAD family member 3)
- SPINK2 (serine peptidase inhibitor Kazal type 2)
- SRPX (sushi repeat containing protein X-linked)
- TFF3 (trefoil factor 3)
- TSKU (tsukushi, small leucine rich proteoglycan)
- TSPAN8 (tetraspanin 8)
- ZCCHC24 (zinc finger CCHC-type containing 24)
- ZNF185 (zinc finger protein 185 with LIM domain)

Gene set: BRD-K68548958_-666_HA1E_6.0_h_20.0_um
